Organism: Homo sapiens
Source: Harmonizome dataset Tahoe Therapeutics Tahoe 100M Perturbation Atlas
Set type: drug perturbation
Association: gene-drug perturbation associations by differential expression of gene following drug perturbation
Measurement: gene expression by RNA-seq

Increased expression (100):
ANGPTL4, ITGA2, HMGA2, MAGI2, MYC, VIM, HSP90AA1, SDK1, SIPA1L1, RPS12, GPRC5A, CA12, PLOD2, IFI44L, PITPNC1, PLIN2, ENO1, CAMK1D, NAP1L1, ABTB2, SAMD9, EDIL3, PRELID2, ARHGAP5, MT2A,
PARP14, LDHA, ADD3, FAM20C, SIK3, EIF2AK2, GBE1, AKAP12, LOX, HIVEP2, NAV2, B2M, FTH1, ADAMTS14, GLCCI1, FAM13A, GNGT1, MTSS1, NFAT5, HSP90AB1, GFPT2, RNASEH2A, ASPH, IFI6, PMEPA1,
IMMP2L, LOXL2, ZNF638, PKM, EFNA5, PDGFA, BNIP3L, INTS6, ALCAM, SP100, RPS3, SLC4A7, SOX9, ZNRF1, DCBLD2, NFKBIA, SOD2, APLP2, NPAS2, ZEB1, GALNT18, SPSB1, HS2ST1, HIPK2, VEGFC,
BACE2, TOP1, LRMDA, LAMC1, BIRC3, RPL17-C18orf32, RPS17, IFI16, TIMP1, EHBP1, STAT1, RBMS1, NRP1, PARP8, ARIH1, DHRS3, SLC41A2, MEF2A, CCSER1, WWTR1, BAZ1A, WWOX, KTN1, SEPTIN9, DTNA

Decreased expression (100):
GAPDH, IGFBP3, NAMPT, TMSB10, CXCL8, CD55, RBM39, HSPA5, CD44, RPL35A, P4HB, CSGALNACT1, EIF1, LMAN1, GOLGA4, ZMYND8, SEC31A, RICTOR, TRIO, OSMR, SERPINE1, AKAP13, SRGAP1, NDRG1, ABCA1,
TM4SF1, PID1, RAB1A, ACTG1, HIF1A, RALA, FN1, KDM3A, OPTN, CANX, NPC1, CTNND1, PJA2, SCD, MARCKS, RPS19, CALU, RAB5A, RPL34, IER3, OGA, PTMA, DOCK4, MAP1LC3B, SBF2,
EGR1, SPAG9, PDE4D, AP3B1, KMT2A, ASH1L, RAP1B, NCOA7, AHNAK, ATG7, RPS11, TAOK3, THSD4, UBC, GLG1, ARF1, ATF4, SREBF2, DENND4A, POTEF, GOLGA3, COXFA4L3, BIRC6, ARF4, DPYD,
COL12A1, WSB1, HMGCS1, COPB1, BTBD9, GSK3B, PABPC1, ERO1A, PIK3C2A, GFPT1, ACBD3, RERE, VRK2, SAMD4A, PTGS2, MON2, H1-0, SLC7A11, PTPN12, TNS3, HERC4, ATF6, CFDP1, RPS6, WDR45B

Gene set: Everolimus_NCI-H1792
Everolimus perturbation in NCI-H1792 cell line (Tahoe Therapeutics)
